Perturbed factor: TXNIP (DataSet_03_462)
Species: Homo sapiens
Database: KnockTF
Method: differential expression after knockdown or knockout of a transcription factor or cofactor; direction is not given

Most changed genes, in the source's order (500):
ESAM, TCN1, CDCP1, THBS1, RGS13, PSTPIP1, SYCP2, IGFBP4, DOK4, FGFR2, CXCL2, CACNA2D3, GZMA, NUDT10, PDE7B, PAOX, CHRNA6, HOXA7, IRF4, ABCC2, TUSC3, SLC15A3, B3GNT9, GZMB, SCN3A,
EFHB, MS4A2, MAP2, TRIM10, CD101, PLS3, CD70, CPB1, STAG3L2, SERPINE1, HABP4, PRSS23, ZNF862, FAM201A, DLK1, ARHGAP29, MT1E, CPS1, DDX4, PSD3, CCDC8, CLDND2, SGSM3, ATF3, CIB3,
DAB2IP, GP6, CSF1, HBA2, EPHA4, SPAG4, KITLG, TACSTD2, LAYN, FOXJ1, TMEM51, PDGFRB, KCNMB4, SERPINB2, CCR3, AASS, HIF3A, CAV2, TEK, OSBPL6, SMARCD3, SLC5A10, TMEM176B, SYNE2, S100A8,
PODXL, GIMAP8, LGMN, CAPS, MMP14, CAV1, CFH, PAPSS2, CHAC1, AQP1, GBP4, NBL1, SLC44A4, AQP11, FAM50A, CDKN2A, CACNA2D2, MRAS, MSX1, SH3TC1, SGMS2, ANGPT2, RASGEF1A, P2RX7, OTUB2,
C17orf107, RAVER1, ANGPT1, HSPA2, NKAIN2, DUSP5, CEACAM1, AREG, LOXL1, ATAD3B, CDK18, EIF3C, WDR83, OSBP2, GDF11, DNM3, HSPA1L, ANKRD13C-DT, CDKN1A, NKX2-3, LAT, PPP1R16B, SPNS3, DEFA4, P4HA2,
DZIP1L, GADD45G, NUDT8, PDE1B, PDE9A, SMAD7, CX3CR1, WT1, COL23A1, ZNF391, INHBA, MORC4, ABCB1, ERCC5, ISG20, VWCE, RGS9BP, SH2D2A, DLEU2L, ARK2C, GPR85, NEURL1B, CACHD1, COL24A1, THNSL2,
PARD3, CBLN3, CDH7, ABCD1, BAG3, CHSY3, CLC, ANO7, PRTFDC1, LSP1, GPR174, GATA3, PLBD1, KIF21A, CLEC10A, AMY2B, IRAK2, C3orf52, ATP13A4, ETV1, KIFC2, EMX2, AVPR1A, KCNRG, TGM5,
NLGN2, UBE2S, MTFP1, MID1, FAAH2, CD9, RNASEK, TMEM176A, SEC61A2, WIPF3, PAX1, FSTL1, FBXO32, CASS4, PDGFD, VTRNA1-3, KHDC1, CLEC9A, NOTUM, CTXN1, C19orf18, FREM1, ZNF540, PADI4, TNFRSF10D,
SEMA4F, WT1-AS, RGL4, GTF2H2B, SIPA1L2, PADI2, BIN1, HBG2, WNT5B, CYP7B1, CITED4, GBP7, RAB6C, MYOZ3, WHR1, GSTO2, CLEC4C, SNORA28, STARD9, PKD1, CD19, ZNF781, ZNF702P, PNMA6A, ARHGAP42,
FGFBP3, PCSK5, MEIG1, ARG2, TNFSF14, EFNB2, MRC1, GDF15, ZNF415, HBA1, PRF1, PTPRB, CCDC146, DUSP4, NMUR1, CD1E, DCLK2, GIMAP4, E4F1, CCL2, PLOD2, PLEKHH3, IFI44L, PRR5L, MT1X,
GPR157, RDM1, PTPN13, NRGN, MLF1, AEBP1, C1orf21, NEO1, LIN7B, CXCL3, UTS2, ADAMTSL4, FCGR2C, ANKRD45, VGF, ZFP37, ASTN2, KLHL35, IL23A, EME2, TCF15, RPA4, IL40, RDH10, FILIP1L,
SESN2, TRAF5, NR4A1, DCBLD1, HRH4, ASAH2B, CTTNBP2, RAC3, NID1, MOCS1, GAS1, IQCK, TNFRSF18, DIXDC1, MT2A, TP53I11, PTGFRN, FAT1, NAIP, GAS2, CDC42BPG, CYP27B1, FGF7, ZDHHC15, DDIT4,
IL17RB, ENTPD1, NFE2L3, KIFC3, SPNS2, ITPR3, EPCIP, ATF6B, HEMGN, CHPF, CHDH, BIRC3, MEF2C, FDXR, PHLDA3, IFITM3, LEAP2, LY86, HCP5, NOTCH4, CRISP3, PTTG3P, CD72, FUT7, HSD17B7P2,
C10orf55, LOXL4, AGBL2, SLC37A2, DRC10, IRX3, CDH2, MOCOS, NANOS3, BRSK1, FBLN1, YY2, RPP25, GGTA1, ATP9A, IGSF3, ROPN1L, TDRD12, APOL1, CYB561, NAB2, CD276, PDZK1IP1, OAS3, ARL17B,
ZC3H12A, ACBD7, LRRC25, HHIP, PDK4, NR4A2, SLC26A8, FHL1, ABTB2, CD2, PEAR1, WBP1, CDKL3, ZNF782, ADRB1, REEP6, GRIK5, S100P, PLCXD2, CD109, CACNB3, SCD5, PRKCE, MFGE8, CTTNBP2NL,
SMPDL3A, LYNX1, ACER2, PRPF40B, FGD6, ZNF835, ZXDA, PTK7, PHACTR1, TRIB3, TBXA2R, HSP90AB4P, DYRK1B, TULP3, TNFRSF10B, CLDN15, FCGR2A, DLC1, SPOCK1, IFI6, ZBTB8A, TMTC2, DUOX2, AKR1C1, MYCT1,
TAP1, LILRA5, DHX37, ANPEP, ATP10A, SIX5, CHST1, BCAR3, CD1D, RAPGEF4, PARD3B, PFN2, PDE8B, MZB1, GABBR1, CRIP3, CCT6A2P, ADHFE1, ASS1, DPYSL4, C1S, APOLD1, ERP27, SSPN, CMKLR1,
TOM1L1, AURKC, KCNE1, TMEM191A, PANX2, FPR2, NCKAP1, TFPI, SEMA4D, KIAA0513, YES1, SLC2A3, JAM3, MYO1C, MEIS1, IGFBP5, CCDC9, PWP2, TRIM71, RPL21P44, TIAM2, IFI27, DYNC2H1, LGALS12, MED12L,
HIVEP3, PLSCR4, TPD52L1, GTF2IRD1, CLEC2D, DOLK, BMF, FST, ZNF704, GCNT4, GP1BA, NTRK1, PLCD1, SIDT1, MCC, ME3, WASF3, CYSLTR2, LGALS3BP, USP18, CEACAM4, TNFAIP6, EREG, SLC2A10, TWF1,
GABARAP, NUSAP1, TRMU, ANKRD34A, MDK, KCTD1, KISS1R, P2RY11, VSIG10L, NRSN2, ZNF630, EGR3, SPAG1, IFIT1, SCN9A, C19orf38, IL2RB, NME2, GIPC1, OSCAR, LRRC8B, MYRIP, SLFN14, AKT3, AKAP12
